Set: BRD-A16700644_ISOXSUPRINE HYDROCHLORIDE_VCAP_6.0_h_10.0_um
Species: Homo sapiens
Database: Harmonizome dataset LINCS L1000 CMAP Signatures of Differentially Expressed Genes for Small Molecules
Set type: small molecule perturbation
Association: gene-small molecule associations by differential expression of gene following small molecule perturbation
Measurement: gene expression by L1000 assay

Increased expression (21):
ADO, AMD1, BEX3, CCDC85B, CTPS1, DDX3Y, GNA11, GRWD1, GTPBP8, IGF1R, IGFBP4, IMPDH2, MAF, NFIB, PRR7, SLC19A2, SLC4A4, SPATA20, TCN1, TNPO1, ZBTB20

Decreased expression (29):
- CLU (clusterin)
- CD86 (CD86 molecule)
- FOLR1 (folate receptor alpha)
- S100A12 (S100 calcium binding protein A12)
- IER5 (immediate early response 5)
- VCAN (versican)
- TNNT1 (troponin T1, slow skeletal type)
- DPYSL3 (dihydropyrimidinase like 3)
- SORL1 (sortilin related receptor 1)
- IL13RA1 (interleukin 13 receptor subunit alpha 1)
- 1060P11.3
- ITFG1 (integrin alpha FG-GAP repeat containing 1)
- CD55 (CD55 molecule (Cromer blood group))
- VTCN1 (V-set domain containing T cell activation inhibitor 1)
- SERPINA5 (serpin family A member 5)
- S100A8 (S100 calcium binding protein A8)
- DSG2 (desmoglein 2)
- SCNN1A (sodium channel epithelial 1 subunit alpha)
- ADA (adenosine deaminase)
- NEK2 (NIMA related kinase 2)
- LGALS1 (galectin 1)
- PLXNB2 (plexin B2)
- SCGB1D2 (secretoglobin family 1D member 2)
- S100A9 (S100 calcium binding protein A9)
- H2BC8 (H2B clustered histone 8)
- SERPINA1 (serpin family A member 1)
- SLC2A10 (solute carrier family 2 member 10)
- IGF2BP3 (insulin like growth factor 2 mRNA binding protein 3)
- ADM (adrenomedullin)
